# CPC005 A375 6H-cgp 54626 hydrochloride-10.0

Organism: Homo sapiens
Source: Enrichr library LINCS L1000 Chem Pert
Set type: genes differentially expressed after treatment with a drug or compound
Resource: https://clue.io/

Up-regulated or higher (74):
MAP2K2, DKFZP434A062, CSK, ZNF335, CDK10, TANC2, CHAC1, ITGA2B, PDLIM4, ATG12, NCK1, CGREF1, MARS1, OPLAH, PRKCI, HMGA2, MTMR7, PIP4K2C, PLIN3, ERG, EPOR, FSD1, LDLRAP1, HTR3A, TALDO1,
ASB4, CERK, WASHC3, RPS6KB1, HUNK, PGAM1, DDX19A, HAVCR1, ANGPT2, FGFR3, ABR, CD27, IGFALS, NCR1, CALY, CD7, ABI2, IL6ST, DMWD, PPP1R7, ITGA2, IDUA, ARHGAP12, MT1G, INTS9,
KLHDC8A, HUS1, POLR2I, CMPK1, PRAF2, VAMP2, IGLV6-57, IFI44, MEIS3P1, PGM5, ITCH, DTNA, DEFB1, CBFA2T2, KIAA0753, BTF3P11, ATP6V1E1, ECEL1, EHD1, NBR1, ASRGL1, ATP1B1, JUN, NCR3

Down-regulated or lower (22):
- AAK1 (AP2 associated kinase 1)
- ADRA1A (adrenoceptor alpha 1A)
- ALPL (alkaline phosphatase, biomineralization associated)
- APOC4 (apolipoprotein C4)
- APOD (apolipoprotein D)
- ARL6IP1 (ARL6 interacting reticulophagy regulator 1)
- ASGR2 (asialoglycoprotein receptor 2)
- BRCA2 (BRCA2 DNA repair associated)
- BUB1B (BUB1 mitotic checkpoint serine/threonine kinase B)
- CDC14B (cell division cycle 14B)
- CR2 (complement C3d receptor 2)
- CWH43 (cell wall biogenesis 43 C-terminal homolog)
- CYP3A43 (cytochrome P450 family 3 subfamily A member 43)
- DHRS2 (dehydrogenase/reductase 2)
- HHEX (hematopoietically expressed homeobox)
- IL16 (interleukin 16)
- NPBWR2 (neuropeptides B and W receptor 2)
- PMP22 (peripheral myelin protein 22)
- PMPCA (peptidase, mitochondrial processing subunit alpha)
- RAB27A (RAB27A, member RAS oncogene family)
- SLC1A4 (solute carrier family 1 member 4)
- TMEM230 (transmembrane protein 230)
